Organism: Homo sapiens
Source: Harmonizome dataset Tahoe Therapeutics Tahoe 100M Perturbation Atlas
Set type: drug perturbation
Association: gene-drug perturbation associations by differential expression of gene following drug perturbation
Measurement: gene expression by RNA-seq

Increased expression (100):
- FN1 (fibronectin 1)
- STC1 (stanniocalcin 1)
- VIM (vimentin)
- TIMP3 (TIMP metallopeptidase inhibitor 3)
- PGK1 (phosphoglycerate kinase 1)
- HSP90B1 (heat shock protein 90 beta family member 1)
- CXCL8 (C-X-C motif chemokine ligand 8)
- ANXA2 (annexin A2)
- SERPINE1 (serpin family E member 1)
- HNRNPA2B1 (heterogeneous nuclear ribonucleoprotein A2/B1)
- ZNF292 (zinc finger protein 292)
- HSPA5 (heat shock protein family A (Hsp70) member 5)
- ENO1 (enolase 1)
- NDRG1 (N-myc downstream regulated 1)
- ERO1A (endoplasmic reticulum oxidoreductase 1 alpha)
- COL1A2 (collagen type I alpha 2 chain)
- FNDC3B (fibronectin type III domain containing 3B)
- NAMPT (nicotinamide phosphoribosyltransferase)
- SPTBN1 (spectrin beta, non-erythrocytic 1)
- MYH9 (myosin heavy chain 9)
- AHNAK (AHNAK nucleoprotein)
- CD44 (CD44 molecule (IN blood group))
- CALU (calumenin)
- PLOD2 (procollagen-lysine,2-oxoglutarate 5-dioxygenase 2)
- PABPC1 (poly(A) binding protein cytoplasmic 1)
- ITGB1 (integrin subunit beta 1)
- GOLGA4 (golgin A4)
- HSP90AB1 (heat shock protein 90 alpha family class B member 1)
- BHLHE40 (basic helix-loop-helix family member e40)
- HIF1A (hypoxia inducible factor 1 subunit alpha)
- B2M (beta-2-microglobulin)
- UBR5 (ubiquitin protein ligase E3 component n-recognin 5)
- PTMA (prothymosin alpha)
- CALR (calreticulin)
- FTH1 (ferritin heavy chain 1)
- CD109 (CD109 molecule)
- CANX (calnexin)
- GBE1 (1,4-alpha-glucan branching enzyme 1)
- RAB1A (RAB1A, member RAS oncogene family)
- VEGFA (vascular endothelial growth factor A)
- DDIT4 (DNA damage inducible transcript 4)
- GARS1 (glycyl-tRNA synthetase 1)
- ELL2 (elongation factor for RNA polymerase II 2)
- KDM3A (lysine demethylase 3A)
- MMP14 (matrix metallopeptidase 14)
- RBM39 (RNA binding motif protein 39)
- FAM13A (family with sequence similarity 13 member A)
- EIF4G2 (eukaryotic translation initiation factor 4 gamma 2)
- RTN4 (reticulon 4)
- P4HA1 (prolyl 4-hydroxylase subunit alpha 1)
- SOD2 (superoxide dismutase 2)
- RLF (RLF zinc finger)
- STAT1 (signal transducer and activator of transcription 1)
- ANLN (anillin, actin binding protein)
- THBS1 (thrombospondin 1)
- H1-0 (H1.0 linker histone)
- ITGA5 (integrin subunit alpha 5)
- INHBA (inhibin subunit beta A)
- QKI (QKI, KH domain containing RNA binding)
- NAP1L1 (nucleosome assembly protein 1 like 1)
- RPS8 (ribosomal protein S8)
- TFPI2 (tissue factor pathway inhibitor 2)
- COL6A2 (collagen type VI alpha 2 chain)
- TRIO (trio Rho guanine nucleotide exchange factor)
- ATP13A3 (ATPase 13A3)
- OGA (O-GlcNAcase)
- YWHAQ (tyrosine 3-monooxygenase/tryptophan 5-monooxygenase activation protein theta)
- BNIP3 (BCL2 interacting protein 3)
- XPO1 (exportin 1)
- USP3 (ubiquitin specific peptidase 3)
- FMNL2 (formin like 2)
- EEF2 (eukaryotic translation elongation factor 2)
- LOXL2 (lysyl oxidase like 2)
- ARRDC3 (arrestin domain containing 3)
- PDE4D (phosphodiesterase 4D)
- IQGAP1 (IQ motif containing GTPase activating protein 1)
- UBC (ubiquitin C)
- BNIP3L (BCL2 interacting protein 3 like)
- HOOK2 (hook microtubule tethering protein 2)
- KCNMA1 (potassium calcium-activated channel subfamily M alpha 1)
- PDIA3 (protein disulfide isomerase family A member 3)
- DSCAM (DS cell adhesion molecule)
- TOP2A (DNA topoisomerase II alpha)
- HLA-C (major histocompatibility complex, class I, C)
- CSDE1 (cold shock domain containing E1)
- COL1A1 (collagen type I alpha 1 chain)
- TFG (trafficking from ER to golgi regulator)
- MEF2A (myocyte enhancer factor 2A)
- LCORL (ligand dependent nuclear receptor corepressor like)
- ESYT2 (extended synaptotagmin 2)
- HELZ (helicase with zinc finger)
- GFPT1 (glutamine--fructose-6-phosphate transaminase 1)
- LPP (LIM domain containing preferred translocation partner in lipoma)
- SF3B1 (splicing factor 3b subunit 1)
- RBPJ (recombination signal binding protein for immunoglobulin kappa J region)
- ERRFI1 (ERBB receptor feedback inhibitor 1)
- OGT (O-linked N-acetylglucosamine (GlcNAc) transferase)
- SETD5 (SET domain containing 5)
- SLC6A6 (solute carrier family 6 member 6)
- BRWD3 (bromodomain and WD repeat domain containing 3)

Decreased expression (100):
- TMSB10 (thymosin beta 10)
- FTL (ferritin light chain)
- MT2A (metallothionein 2A)
- TIMP1 (TIMP metallopeptidase inhibitor 1)
- EGR1 (early growth response 1)
- MAGI2 (membrane associated guanylate kinase, WW and PDZ domain containing 2)
- SHISA5 (shisa family member 5)
- VCL (vinculin)
- IFI44L (interferon induced protein 44 like)
- CST3 (cystatin C)
- SVIL (supervillin)
- IFITM3 (interferon induced transmembrane protein 3)
- TIMP2 (TIMP metallopeptidase inhibitor 2)
- PHLDA1 (pleckstrin homology like domain family A member 1)
- SH3BGRL3 (SH3 domain binding glutamate rich protein like 3)
- COL5A3 (collagen type V alpha 3 chain)
- PDLIM5 (PDZ and LIM domain 5)
- ENO2 (enolase 2)
- PITPNC1 (phosphatidylinositol transfer protein cytoplasmic 1)
- TRPC1 (transient receptor potential cation channel subfamily C member 1)
- IFI44 (interferon induced protein 44)
- TAPBP (TAP binding protein)
- IQCJ-SCHIP1 (IQCJ-SCHIP1 readthrough)
- CCDC138 (coiled-coil domain containing 138)
- CYB5R3 (cytochrome b5 reductase 3)
- MT1X (metallothionein 1X)
- PMP22 (peripheral myelin protein 22)
- NRIP1 (nuclear receptor interacting protein 1)
- RPLP1 (ribosomal protein lateral stalk subunit P1)
- SEC22A (SEC22 homolog A, vesicle trafficking protein)
- C1R (complement C1r)
- HPCAL1 (hippocalcin like 1)
- RSAD2 (radical S-adenosyl methionine domain containing 2)
- STAU2 (staufen double-stranded RNA binding protein 2)
- ST3GAL1 (ST3 beta-galactoside alpha-2,3-sialyltransferase 1)
- CA9 (carbonic anhydrase 9)
- LOC102724023 (glutamine amidotransferase class 1 domain containing 3B)
- HERC6 (HECT and RLD domain containing E3 ubiquitin protein ligase family member 6)
- RPL31 (ribosomal protein L31)
- LGALS3BP (galectin 3 binding protein)
- DOCK5 (dedicator of cytokinesis 5)
- ZBTB20 (zinc finger and BTB domain containing 20)
- KDM5A (lysine demethylase 5A)
- BPTF (bromodomain PHD finger transcription factor)
- SLC14A2 (solute carrier family 14 member 2)
- BCAS3 (BCAS3 microtubule associated cell migration factor)
- SKIL (SKI like proto-oncogene)
- HERC4 (HECT and RLD domain containing E3 ubiquitin protein ligase 4)
- PRMT2 (protein arginine methyltransferase 2)
- EPSTI1 (epithelial stromal interaction 1)
- PTPRD (protein tyrosine phosphatase receptor type D)
- ISG15 (ISG15 ubiquitin like modifier)
- NBEA (neurobeachin)
- PCDHGA2 (protocadherin gamma subfamily A, 2)
- NFATC2 (nuclear factor of activated T cells 2)
- SIK2 (salt inducible kinase 2)
- PALLD (palladin, cytoskeletal associated protein)
- BDKRB2 (bradykinin receptor B2)
- ZSWIM6 (zinc finger SWIM-type containing 6)
- SCHIP1 (schwannomin interacting protein 1)
- SHC4 (SHC adaptor protein 4)
- HEG1 (heart development protein with EGF like domains 1)
- SPCS1 (signal peptidase complex subunit 1)
- WWTR1 (WW domain containing transcription regulator 1)
- BTG1 (BTG anti-proliferation factor 1)
- USP8 (ubiquitin specific peptidase 8)
- TTLL3 (tubulin tyrosine ligase like 3)
- NPC1 (NPC intracellular cholesterol transporter 1)
- MYADM (myeloid associated differentiation marker)
- XKR6 (XK related 6)
- WNT2B (Wnt family member 2B)
- AP2S1 (adaptor related protein complex 2 subunit sigma 1)
- MAU2 (MAU2 sister chromatid cohesion factor)
- HMGA1 (high mobility group AT-hook 1)
- ZSCAN5A (zinc finger and SCAN domain containing 5A)
- DOCK6 (dedicator of cytokinesis 6)
- AEBP2 (AE binding protein 2)
- FHL2 (four and a half LIM domains 2)
- PAX3 (paired box 3)
- UMAD1 (UBAP1-MVB12-associated (UMA) domain containing 1)
- DTX3L (deltex E3 ubiquitin ligase 3L)
- NIPAL3 (NIPA like domain containing 3)
- TP63 (tumor protein p63)
- CDK2AP2 (cyclin dependent kinase 2 associated protein 2)
- EDIL3 (EGF like and discoidin domains 3)
- SYT1 (synaptotagmin 1)
- DNAH11 (dynein axonemal heavy chain 11)
- IFI6 (interferon alpha inducible protein 6)
- BBS9 (Bardet-Biedl syndrome 9)
- ADAM32 (ADAM metallopeptidase domain 32)
- PRH1 (proline rich protein HaeIII subfamily 1)
- PLBD2 (phospholipase B domain containing 2)
- OPHN1 (oligophrenin 1)
- PHLDB2 (pleckstrin homology like domain family B member 2)
- THADA (THADA armadillo repeat containing)
- UBE2M (ubiquitin conjugating enzyme E2 M)
- GRAMD1B (GRAM domain containing 1B)
- PARP9 (poly(ADP-ribose) polymerase family member 9)
- PKD1 (polycystin 1, transient receptor potential channel interacting)
- MAMLD1 (mastermind like domain containing 1)

Set: Rucaparib (phosphate)_RPMI-7951
Rucaparib (phosphate) perturbation in RPMI-7951 cell line (Tahoe Therapeutics)
